Organism: Mus musculus
Source: Enrichr library Gene Perturbations from GEO
Set type: genes differentially expressed after knockdown, knockout, mutation or overexpression of the named gene
Resource: http://www.ncbi.nlm.nih.gov/geo/

Up-regulated or higher (279):
1700013H16Rik, 1810030O07Rik, Aard, Abcd1, Acsl1, Adgrg6, Adrb3, Aga, Aim2, Apoa2, Apobec2, Apom, Apoo, Apool, Arhgap42, Arl14epl, Arl2bp, Armcx1, Armcx3, Atg4a, Atg4c, Atp6v0d1, Atp6v1b2, AU015836, BC021614,
BC147527, Bcorl1, Bex2, Bex4, Bhlhb9, Bmi1, C130073F10Rik, C2cd5, Calcoco2, Carmil2, Catsperz, Cdh3, Ceacam1, Cenpi, Cers4, Cfap20, Cfp, Chm, Ckmt1, Commd6, Coro2b, Cphx1, Crisp1, Crxos, Ct55,
Cyb5b, Cyp2s1, Dcaf12l1, Dclk2, Dctn6, Ddx19b, Dennd5b, Dmrtc1c2, Dnajc5g, Dpf1, Dppa3, Dynlt3, Dzip3, Efhc2, Eif1ad15, Eif4a3l1, Emd, Eola1, F8, Fbp2, Fetub, Fhod3, Fmr1, Fmr1nb, Fnta,
Fthl17e, Fthl17f, Fundc1, Gabarapl2, Galnt7, Gata1, Gdi1, Glod5, Gm13043, Gpr137b, Gpr162, Gprasp2, Gpt2, Grin1, Grtp1, H19, Haus7, Hdac6, Herpud1, Hmgb3, Hmgn5, Hmox1, Hnf4a, Hook3, Hormad1,
Hormad2, Hprt1, Hsdl1, Hspb8, Htatip2, Idh2, Idh3g, Il2rg, Impact, Iqcb1, Jade3, Jund, Kat6a, Elk1, Kdm6a, Khdc3, Mpp1, Kif4, Klf8, Klhl13, Klhl2, Klk10, Klk11, Krt17, LOC102634490,
Lonp2, Lonrf1, Lonrf3, Magea4, Magea9, Mageb16-ps1, Magohb, Maoa, Map3k5, Pcm1, Med21, Mep1b, Mest, Micu3, Mid1ip1, Mir1966, Mir675, Mmrn2, Msln, Mtm1, Mtmr1, Nae1, Nav2, Ncam1, Nckap1l,
Ncoa1, Ndrg1, Ndufa1, Neil3, Nek3, Niban1, Nkap, Nnat, Nqo1, Nsdhl, Nxf3, Nxf7, Ocrl, Ogfod1, Or14a260, Or5w22, Otud6a, Pde8a, Pdlim3, Phf11d, Phka1, Pkn1, Pla2g4e, Pla2g7, Plagl1,
Platr25, Plekhh1, Pls3, Pnma5, Pof1b, Pramel3a, Pramel6, Pramel7, Prrg3, Psd4, Psma8, Psmd10, Ptprj, Pwwp4a, Qprt, Rab12, Rab27a, Rab4a, Rbbp6, Rbm41, Rbms2, Rbmx2, Renbp, Rhox6, Rhpn2,
Rims2, Ripply1, Rmp24, Rnf170, Rp2, Rps11, Sall1, Satb2, Spic, Serpinb6c, Sfrp1, Sgpp1, Sh3bgrl, Sh3gl3, Sh3tc1, Six1, Slc13a5, Slc25a20, Slc5a1, Slc6a8, Slc7a3, Smc1b, Snapc1, Snora69, Snord116, Snrpn,
Snx25, Spopfm2, Spta1, Stag2, Stk31, Syce2, Sycp1, Syn1, Syngr4, Taf7l, Tbc1d9, Me1, Tcf25, Tdpoz2, Tdpoz3, Tdpoz7, Tdpoz8, Tdrd12, Timp1, Tmem192, Tmprss11d, Tpk1, Trap1a, Trappc11, Trmt2b,
Tsx, Tubb3, Ube2a, Ubxn8, Ushbp1, Usp10, Usp26, Usp9x, Uxt, Vamp7, Vbp1, Vps35, Vps4a, Wdr44, Wdr45, Wrn, Wwc2, Xist, Xlr3b, Xlr4c, Xlr5a, Zbtb10, Zc3hav1, Zc4h2, Zdhhc15,
Zfp182, Zfp516, Zp3

Down-regulated or lower (321):
Tmbim1, Foxp4, B2m, Alpl, Dusp6, Slc25a24, Lima1, Ptpn14, Snord34, Igsf9, Cripto, Sema6a, Birc6, Ghr, Gm3696, Slc7a7, Epha1, Gatm, Has2, Igfbp3, Lrrc2, Colec12, Hbegf, Ptgfrn, Mmp14,
Nlrp4a, Stat4, Ltbp1, Tes, Cnn2, G530011O06Rik, Cdk14, Cds1, Neurod1, Cdcp1, Gm10409, Grb10, Gm5458, Dstn, Fam162a, Cald1, Ermp1, Tspan5, Pdpn, Nt5e, Alox15, Tfcp2l1, Slc35f5, Ptk7, Lrrc8c,
Slc29a1, Zbtb8a, Nr0b1, Gpa33, Gm3642, Nptx2, Spred1, Kcnk5, Utrn, Bspry, Uspl1, Piezo2, Slc38a4, Tnfrsf19, Col1a2, Creb3l1, Axl, Arl4c, B3gnt7, Col1a1, Ptprf, Soat1, Fstl1, Lrp2, Pla2g1b,
Plac8, Lpar6, Prtg, Accsl, Ccn1, Bin1, Efemp1, Igfbp4, Cnpy1, Gba2, Stx3, Csf1, Pdgfc, Crlf1, Spg11, Fn1, Ddx4, Wnt8a, Cdkn1c, Serinc5, Igsf3, Ppp4r4, Fhl2, Tmem79, Plin2,
Ppfia4, Flt1, Pdgfb, Zswim6, Serpinh1, Rnf128, Amotl1, Tgfb2, Ecm1, Hs6st2, Acta2, Mal2, Sycp3, Chst15, Gm3173, Flnc, Cgn, Gm3373, Samd4, Dpp4, Smim3, Psors1c2, Sgk1, Pon2, Galnt3,
Pcyox1, Mok, Tpm1, Rbp1, Tmem123, Cysltr1, Gask1b, Id1, Tnfrsf12a, Gm21953, H2-K1, Anxa1, Serpine1, 1700001L05Rik, H13, Gsap, Timp2, Cav1, Dusp5, Pkdcc, Myl9, Gm3020, Smad7, Pea15a, Tet2,
Ddx3y, Unc5b, Phlda1, Glipr2, Irgm1, Crim1, Cacng7, Anxa3, Cntfr, Eif4g3, Mab21l4, Kit, Acta1, Ppic, Or6c8, Sfn, Susd4, Tinagl1, Pttg1, Krt18, Col18a1, Gsn, Errfi1, Eomes, Morrbid,
Dusp14, Napsa, Cdk6, Cxcl16, Wls, Gsto1, Mcc, Edn1, Sprr2a1, Pim1, T, Pcdh18, Gbp2b, Tfrc, Jam2, Rasef, Fkbp10, Igf1r, Id2, Tagln, Tmem54, Fst, Eddm13, Slc16a2, Dusp4,
Eif2s3y, Uba1y, Zfy1, Calml4, Etl4, App, Cldn7, Tspan9, Ifitm1, Fam3c, Selenon, Pcmtd1, Dsp, Gbp2, Upp1, Lamb1, Adgrl2, Kirrel2, Prrx2, Grhl2, Bmp1, Cd44, Endod1, Nodal, Sox4,
Rbms1, Fgf15, Adamts1, Perp, Pmp22, Ppp1r18, Zyx, Lpp, Sp5, Wnt7b, Ap1m2, Bcam, Egfr, Frem2, Phlda2, Gm2237, Thbs1, Nid2, Fgf17, Rdh10, Mael, Gm3002, Ece1, Itga8, Efna5,
Ca4, P3h4, Dsc2, Ier3, Ptch1, Sfrp2, Lef1, Qsox1, Tpm2, Krt19, Slc40a1, Anxa5, Enpp2, Bhlhe40, Esrrb, Wnt3, Vcl, Mpzl2, Nectin2, Itga5, Ctsc, Sox11, Gm10340, Actn3, Mtx3,
Tubb6, Parva, Skil, Bmp8b, Epha2, Runx1, Tmcc3, St14, Ccnd2, Mllt6, Alox5ap, Cnn1, Uty, Dbn1, P4ha1, Fndc3c1, Gldc, Map7d3, Phldb2, Ccng2, Cldn6, Myc, Ptch2, Gpx4, Ca2,
Plk2, H2-Q6, Kdm8, Krt7, Itga3, Krt8, Fxyd6, Camk2d, Igf2, Gm3636, Tdrd5, F3, Mid1, Polg, Clgn, Id3, F2r, Zscan4b, Jmjd1c, Prodh, Pdlim7

Set: Bmpr1a KO mouse GSE48092 sample 1622
Study: GSE48092
